Organism: Homo sapiens
Source: Enrichr library LINCS L1000 Chem Pert
Set type: genes differentially expressed after treatment with a drug or compound
Resource: https://clue.io/

Up-regulated or higher (188):
A2M, AAMDC, ACAT2, ACKR3, ADAMDEC1, ADAMTS1, ADD3, ADH1B, ADIPOQ, ALDH5A1, ANGPTL2, AOX1, AP3S1, APBB2, AQP1, ASPN, ATF3, BCAM, BLNK, BSG, BTG2, C3, CCL4, CCL5, CCL8,
CCN1, CCNA1, CD74, CD84, CFB, CFLAR, CHI3L1, CHMP4A, CILP, CLIC2, CLU, COL11A1, COL18A1, COL4A5, COLEC12, CP, CPE, CPM, CSRP2, CTSS, CXCL10, CXCL9, CYBB, CYP27B1, DDHD2,
DKK3, DSE, ECHDC2, EEF1AKMT3, EGR1, EIF5A, ENPEP, ENPP2, EOGT, EPAS1, EPCAM, EPHX1, ESR1, F3, FABP4, FBLN1, FCER1G, FMO2, FOLR1, FOS, FST, GADD45B, GATAD1, GHR, GLUL,
GNA15, GPNMB, GPRASP1, GPX3, GULP1, GUSBP3, H1-2, H2BC21, HDAC9, HIP1, HLA-DQA1, HMGN5, IDO1, IFI44, IFI6, IFIT1, IFITM1, IGF1, IGFBP7, IL1R1, IRF6, ISG15, ISYNA1, ITM2A, KCNJ2,
KCNMA1, LAMP3, LOC100272216, LOC100505650, LRRC17, LYN, MATN2, MEF2C, MEIS2, MFAP5, MMP9, MSLN, MSRA, MT1E, MT1F, MXRA5, NDRG1, NMU, NPIPB3, NUPR1, OLR1, OPTN, PCK1, PDE8B, PDGFRL,
PDZD2, PEG3, PLAGL1, PLAU, PLIN1, PLPPR4, PLVAP, PRKAR2B, PRSS21, PTGS1, PTN, PTPRC, RARRES2, RBP1, RGCC, RGS1, RGS16, RGS5, RSAD2, SCG5, SCGB1D2, SCGB2A1, SCGB2A2, SCNN1A, SDC2,
SELENOP, SERPINF1, SERPING1, SFRP1, SFRP4, SH3BGRL, SLC35A3, SLPI, SMYD3, SOD2, SOX17, SPARCL1, SSPN, STC1, SULF1, TCF4, TFDP2, TFPI2, THY1, TMT1A, TRD, TRDV3, TSPAN7, TWIST1, TYROBP,
UCP2, VAMP1, VEGFA, VTCN1, VWF, WT1, XAF1, XIST, ZBED2, ZNF264, ZNF423, ZNF91, ZSCAN18

Down-regulated or lower (85):
PRSS23, USP1, GOLM1, SRSF3, CCNA2, GLOD4, SYNCRIP, ATMIN, JADE2, HOXC6, KEAP1, BAG3, MET, S100P, CLTC, EIF4E, MIA, UBE2C, RAB22A, PUF60, TNPO1, CDK1, TCN1, TMX4, TUBB4B,
DNAJB1, RRAGA, RAE1, POP4, ACBD3, TST, AURKA, H2AX, NRIP1, PRPF4, SPINK1, CEACAM6, LDLR, CEACAM5, YWHAE, MRPS2, CSE1L, EIF5A, B3GNT1, NOTCH2, ASCC3, ALDH3A1, RRS1, CEMIP2, TIMM9,
RPL36AL, TUBB3, TIPARP, S100A10, TM4SF1, HOXA5, CKAP4, ATP1B1, GSPT2, ITGA6, LASP1, CLTA, CDC25B, DAG1, TSPYL5, ADGRG6, GDF15, DKK1, IRS2, MARCKS, CDC20, PCNA, MYBPC1, IGFBP4, HSPA8,
MGAT2, PPP3CA, ALDH1A1, MALL, UTP3, RCHY1, FABP5, ATP1A1, TMEM97, AKR1B10

Set: LJP005 A375 24H-WZ-3105-10
